# AZD1152-HQPA

Organism: Homo sapiens
Source: Enrichr library Proteomics Drug Atlas 2023
Set type: proteins whose abundance changes after treatment with a compound
Resource: https://www.nature.com/articles/s41587-022-01539-0

Up-regulated or higher (148):
- ADAM22 (ADAM metallopeptidase domain 22)
- ADPRH (ADP-ribosylarginine hydrolase)
- AEN (apoptosis enhancing nuclease)
- AGRN (agrin)
- ALDH1A1 (aldehyde dehydrogenase 1 family member A1)
- ALG13 (ALG13 UDP-N-acetylglucosaminyltransferase subunit)
- AP4S1 (adaptor related protein complex 4 subunit sigma 1)
- APOBEC3C (apolipoprotein B mRNA editing enzyme catalytic subunit 3C)
- AREL1 (apoptosis resistant E3 ubiquitin protein ligase 1)
- ARFGEF3 (ARFGEF family member 3)
- ARHGAP23 (Rho GTPase activating protein 23)
- ARHGEF4 (Rho guanine nucleotide exchange factor 4)
- ATE1 (arginyltransferase 1)
- AZGP1 (alpha-2-glycoprotein 1, zinc-binding)
- BAX (BCL2 associated X, apoptosis regulator)
- BBS1 (Bardet-Biedl syndrome 1)
- BCL2L12 (BCL2 like 12)
- BLOC1S2 (biogenesis of lysosomal organelles complex 1 subunit 2)
- CCDC110 (coiled-coil domain containing 110)
- CCDC28A (coiled-coil domain containing 28A)
- CCND1 (cyclin D1)
- CCNG1 (cyclin G1)
- CD63 (CD63 molecule)
- CDC42BPG (CDC42 binding protein kinase gamma)
- CDK4 (cyclin dependent kinase 4)
- CDKN1A (cyclin dependent kinase inhibitor 1A)
- CERCAM (cerebral endothelial cell adhesion molecule)
- CLASP1 (cytoplasmic linker associated protein 1)
- CLK1 (CDC like kinase 1)
- CMBL (carboxymethylenebutenolidase homolog)
- CNEP1R1 (CTD nuclear envelope phosphatase 1 regulatory subunit 1)
- CRIM1 (cysteine rich transmembrane BMP regulator 1)
- DCP1B (decapping mRNA 1B)
- DDB2 (damage specific DNA binding protein 2)
- DESI1 (desumoylating isopeptidase 1)
- DISP2 (dispatched RND transporter family member 2)
- DUS4L (dihydrouridine synthase 4 like)
- DUSP14 (dual specificity phosphatase 14)
- ENTR1 (endosome associated trafficking regulator 1)
- EPS8L2 (EPS8 signaling adaptor L2)
- ERBB3 (erb-b2 receptor tyrosine kinase 3)
- ETV6 (ETS variant transcription factor 6)
- FAS (Fas cell surface death receptor)
- FBXL8 (F-box and leucine rich repeat protein 8)
- FBXO22 (F-box protein 22)
- FBXO44 (F-box protein 44)
- FDXR (ferredoxin reductase)
- FLYWCH1 (FLYWCH-type zinc finger 1)
- FURIN (furin, paired basic amino acid cleaving enzyme)
- GALNS (galactosamine (N-acetyl)-6-sulfatase)
- GALNT5 (polypeptide N-acetylgalactosaminyltransferase 5)
- GAS6 (growth arrest specific 6)
- GATD1 (glutamine amidotransferase class 1 domain containing 1)
- GDF15 (growth differentiation factor 15)
- GEMIN6 (gem nuclear organelle associated protein 6)
- GPATCH4 (G-patch domain containing 4 (gene/pseudogene))
- GPRASP2 (G protein-coupled receptor associated sorting protein 2)
- HLA-F (major histocompatibility complex, class I, F)
- HSPA4L (heat shock protein family A (Hsp70) member 4 like)
- ICAM5 (intercellular adhesion molecule 5)
- IFITM3 (interferon induced transmembrane protein 3)
- IKBIP (IKBKB interacting protein)
- INTU (inturned planar cell polarity protein)
- IREB2 (iron responsive element binding protein 2)
- ITGAM (integrin subunit alpha M)
- ITM2B (integral membrane protein 2B)
- JARID2 (jumonji and AT-rich interaction domain containing 2)
- KCNAB2 (potassium voltage-gated channel subfamily A regulatory beta subunit 2)
- KMT2C (lysine methyltransferase 2C)
- KSR1 (kinase suppressor of ras 1)
- LAMA5 (laminin subunit alpha 5)
- LRIG2 (leucine rich repeats and immunoglobulin like domains 2)
- MAGEA6 (MAGE family member A6)
- MALRD1 (MAM and LDL receptor class A domain containing 1)
- MDM2 (MDM2 proto-oncogene)
- MKNK2 (MAPK interacting serine/threonine kinase 2)
- MMACHC (metabolism of cobalamin associated C)
- MNX1 (motor neuron and pancreas homeobox 1)
- MPHOSPH9 (M-phase phosphoprotein 9)
- MRPL35 (mitochondrial ribosomal protein L35)
- MTFR1L (mitochondrial fission regulator 1 like)
- MTUS2 (microtubule associated scaffold protein 2)
- NBR1 (NBR1 autophagy cargo receptor)
- NCOA4 (nuclear receptor coactivator 4)
- NKAP (NFKB activating protein)
- NOTCH1 (notch receptor 1)
- NQO1 (NAD(P)H quinone dehydrogenase 1)
- NTPCR (nucleoside-triphosphatase, cancer-related)
- NUCKS1 (nuclear casein kinase and cyclin dependent kinase substrate 1)
- OTC (ornithine transcarbamylase)
- PACSIN1 (protein kinase C and casein kinase substrate in neurons 1)
- PDCD4 (programmed cell death 4)
- PEX7 (peroxisomal biogenesis factor 7)
- PHLDA3 (pleckstrin homology like domain family A member 3)
- PHLDB1 (pleckstrin homology like domain family B member 1)
- PHLDB3 (pleckstrin homology like domain family B member 3)
- PHPT1 (phosphohistidine phosphatase 1)
- PIP (prolactin induced protein)
- POLH (DNA polymerase eta)
- PPM1D (protein phosphatase, Mg2+/Mn2+ dependent 1D)
- PRKX (protein kinase cAMP-dependent X-linked catalytic subunit)
- RBAK (RB associated KRAB zinc finger)
- RINL (Ras and Rab interactor like)
- RNF19B (ring finger protein 19B)
- RRM2B (ribonucleotide reductase regulatory TP53 inducible subunit M2B)
- SERPINB5 (serpin family B member 5)
- SESN1 (sestrin 1)
- SEZ6L2 (seizure related 6 homolog like 2)
- SH3BP5 (SH3 domain binding protein 5)
- SMIM26 (small integral membrane protein 26)
- SPATA2 (spermatogenesis associated 2)
- STX1A (syntaxin 1A)
- TADA2A (transcriptional adaptor 2A)
- TAX1BP1 (Tax1 binding protein 1)
- TCOF1 (treacle ribosome biogenesis factor 1)
- TDG (thymine DNA glycosylase)
- TFAP2C (transcription factor AP-2 gamma)
- TFDP2 (transcription factor Dp-2)
- TIGAR (TP53 induced glycolysis regulatory phosphatase)
- TINAGL1 (tubulointerstitial nephritis antigen like 1)
- TM7SF3 (transmembrane 7 superfamily member 3)
- TNFRSF10B (TNF receptor superfamily member 10b)
- TNFRSF10D (TNF receptor superfamily member 10d)
- TOB1 (transducer of ERBB2, 1)
- TP53 (tumor protein p53)
- TP53I3 (tumor protein p53 inducible protein 3)
- TP73 (tumor protein p73)
- TRAF4 (TNF receptor associated factor 4)
- TRIM21 (tripartite motif containing 21)
- TROAP (trophinin associated protein)
- TSKU (tsukushi, small leucine rich proteoglycan)
- TSPAN3 (tetraspanin 3)
- TTC13 (tetratricopeptide repeat domain 13)
- UNC13D (unc-13 homolog D)
- UNC5B (unc-5 netrin receptor B)
- WHAMM (WASP homolog associated with actin, golgi membranes and microtubules)
- XPC (XPC complex subunit, DNA damage recognition and repair factor)
- YPEL5 (yippee like 5)
- ZFAND3 (zinc finger AN1-type containing 3)
- ZMAT3 (zinc finger matrin-type 3)
- ZNF341 (zinc finger protein 341)
- ZNF440 (zinc finger protein 440)
- ZNF483 (zinc finger protein 483)
- ZNF536 (zinc finger protein 536)
- ZNF544 (zinc finger protein 544)
- ZNF564 (zinc finger protein 564)
- ZNF600 (zinc finger protein 600)
- ZNF618 (zinc finger protein 618)

Down-regulated or lower (146):
- CABLES1 (Cdk5 and Abl enzyme substrate 1)
- VCF1 (VCP nuclear cofactor family member 1)
- RAP1GAP (RAP1 GTPase activating protein)
- GPRIN1 (G protein regulated inducer of neurite outgrowth 1)
- NRP1 (neuropilin 1)
- ATF6B (activating transcription factor 6 beta)
- RPGR (retinitis pigmentosa GTPase regulator)
- NAT14 (N-acetyltransferase 14 (putative))
- PPP1R15B (protein phosphatase 1 regulatory subunit 15B)
- ZNF142 (zinc finger protein 142)
- FNIP1 (folliculin interacting protein 1)
- CISD1 (CDGSH iron sulfur domain 1)
- ZNF92 (zinc finger protein 92)
- SMC1B (structural maintenance of chromosomes 1B)
- TAPT1 (transmembrane anterior posterior transformation 1)
- MPV17 (mitochondrial inner membrane protein MPV17)
- SNTB1 (syntrophin beta 1)
- LTN1 (listerin E3 ubiquitin protein ligase 1)
- RGL2 (ral guanine nucleotide dissociation stimulator like 2)
- MOCS1 (molybdenum cofactor synthesis 1)
- MSANTD2 (Myb/SANT DNA binding domain containing 2)
- SAP30L (SAP30 like)
- ABHD2 (abhydrolase domain containing 2, acylglycerol lipase)
- BRIP1 (BRCA1 interacting DNA helicase 1)
- ARHGEF4 (Rho guanine nucleotide exchange factor 4)
- IGFBP3 (insulin like growth factor binding protein 3)
- RBPJL (recombination signal binding protein for immunoglobulin kappa J region like)
- DDX11 (DEAD/H-box helicase 11)
- UHRF1 (ubiquitin like with PHD and ring finger domains 1)
- AFF3 (ALF transcription elongation factor 3)
- UNG (uracil DNA glycosylase)
- ZNF551 (zinc finger protein 551)
- SLC25A28 (solute carrier family 25 member 28)
- ARHGEF2 (Rho/Rac guanine nucleotide exchange factor 2)
- DTL (denticleless E3 ubiquitin protein ligase adapter)
- DUSP6 (dual specificity phosphatase 6)
- MUTYH (mutY DNA glycosylase)
- CABLES2 (Cdk5 and Abl enzyme substrate 2)
- ZNF627 (zinc finger protein 627)
- IGFBP5 (insulin like growth factor binding protein 5)
- RAC3 (Rac family small GTPase 3)
- MCM10 (minichromosome maintenance 10 replication initiation factor)
- ADCY10 (adenylate cyclase 10)
- CCNE2 (cyclin E2)
- THAP3 (THAP domain containing 3)
- TMEM200A (transmembrane protein 200A)
- IFRD1 (interferon related developmental regulator 1)
- IGSF8 (immunoglobulin superfamily member 8)
- TMEM87B (transmembrane protein 87B)
- CEP78 (centrosomal protein 78)
- BRD7 (bromodomain containing 7)
- EXO1 (exonuclease 1)
- LIX1L (limb and CNS expressed 1 like)
- COA4 (cytochrome c oxidase assembly factor 4 homolog)
- ATP13A2 (ATPase cation transporting 13A2)
- TATDN2 (TatD DNase domain containing 2)
- MTSS2 (MTSS I-BAR domain containing 2)
- FAM89A (family with sequence similarity 89 member A)
- ZC3H10 (zinc finger CCCH-type containing 10)
- SLC35A3 (solute carrier family 35 member A3)
- DMWD (DM1 locus, WD repeat containing)
- LRRCC1 (leucine rich repeat and coiled-coil centrosomal protein 1)
- PYGM (glycogen phosphorylase, muscle associated)
- FAM193B (family with sequence similarity 193 member B)
- BAG4 (BAG cochaperone 4)
- H6PD (hexose-6-phosphate dehydrogenase/glucose 1-dehydrogenase)
- USP45 (ubiquitin specific peptidase 45)
- SLC29A2 (solute carrier family 29 member 2)
- PHETA1 (PH domain containing endocytic trafficking adaptor 1)
- IVNS1ABP (influenza virus NS1A binding protein)
- CEP290 (centrosomal protein 290)
- AUNIP (aurora kinase A and ninein interacting protein)
- FAM111B (FAM111 trypsin like peptidase B)
- IL13RA1 (interleukin 13 receptor subunit alpha 1)
- NHEJ1 (non-homologous end joining factor 1)
- ST3GAL6 (ST3 beta-galactoside alpha-2,3-sialyltransferase 6)
- CASP2 (caspase 2)
- MAP2K5 (mitogen-activated protein kinase kinase 5)
- CDA (cytidine deaminase)
- APOE (apolipoprotein E)
- TAF4B (TATA-box binding protein associated factor 4b)
- CHSY1 (chondroitin sulfate synthase 1)
- RB1 (RB transcriptional corepressor 1)
- RGPD8 (RANBP2 like and GRIP domain containing 8)
- SYN2 (synapsin II)
- AP1S2 (adaptor related protein complex 1 subunit sigma 2)
- ZKSCAN2 (zinc finger with KRAB and SCAN domains 2)
- F13A1 (coagulation factor XIII A chain)
- FBXL3 (F-box and leucine rich repeat protein 3)
- SLC25A33 (solute carrier family 25 member 33)
- C1QTNF3 (C1q and TNF related 3)
- ZNF496 (zinc finger protein 496)
- SCARA3 (scavenger receptor class A member 3)
- TSC22D4 (TSC22 domain family member 4)
- PTPRD (protein tyrosine phosphatase receptor type D)
- VPS37B (VPS37B subunit of ESCRT-I)
- TMEM134 (transmembrane protein 134)
- DCAF15 (DDB1 and CUL4 associated factor 15)
- MANEA (mannosidase endo-alpha)
- METRN (meteorin, glial cell differentiation regulator)
- IRX4 (iroquois homeobox 4)
- TRIR (telomerase RNA component interacting RNase)
- XBP1 (X-box binding protein 1)
- KDM4D (lysine demethylase 4D)
- NTHL1 (nth like DNA glycosylase 1)
- G2E3 (G2/M-phase specific E3 ubiquitin protein ligase)
- TUFT1 (tuftelin 1)
- KMT2B (lysine methyltransferase 2B)
- FBXO5 (F-box protein 5)
- CENPI (centromere protein I)
- VMA21 (vacuolar ATPase assembly factor VMA21)
- BET1L (Bet1 golgi vesicular membrane trafficking protein like)
- KANK2 (KN motif and ankyrin repeat domains 2)
- ACD (ACD shelterin complex subunit and telomerase recruitment factor)
- BLZF1 (basic leucine zipper nuclear factor 1)
- INPP5E (inositol polyphosphate-5-phosphatase E)
- SLBP (stem-loop histone mRNA binding protein)
- MAP3K5 (mitogen-activated protein kinase kinase kinase 5)
- CEBPB (CCAAT enhancer binding protein beta)
- UPP1 (uridine phosphorylase 1)
- LRP11 (LDL receptor related protein 11)
- ZNF525 (zinc finger protein 525)
- ADIRF (adipogenesis regulatory factor)
- PHF13 (PHD finger protein 13)
- PKD2 (polycystin 2, transient receptor potential cation channel)
- F3 (coagulation factor III, tissue factor)
- ODC1 (ornithine decarboxylase 1)
- BAIAP2 (BAR/IMD domain containing adaptor protein 2)
- PLCB1 (phospholipase C beta 1)
- PROSER3 (proline and serine rich 3)
- SMARCC2 (SWI/SNF related BAF chromatin remodeling complex subunit C2)
- ACTN4 (actinin alpha 4)
- SLC30A3 (solute carrier family 30 member 3)
- CDC6 (cell division cycle 6)
- CDT1 (chromatin licensing and DNA replication factor 1)
- DKK1 (dickkopf Wnt signaling pathway inhibitor 1)
- GPANK1 (G-patch domain and ankyrin repeats 1)
- RHBDD1 (rhomboid domain containing 1)
- MBD4 (methyl-CpG binding domain 4, DNA glycosylase)
- SUPT4H1 (SPT4 homolog, DSIF elongation factor subunit)
- TEDC2 (tubulin epsilon and delta complex 2)
- NDST1 (N-deacetylase and N-sulfotransferase 1)
- ZNF799 (zinc finger protein 799)
- ALK (ALK receptor tyrosine kinase)
- ABCA13 (ATP binding cassette subfamily A member 13)
- GLT8D1 (glycosyltransferase 8 domain containing 1)
